Organism: Homo sapiens
Source: Harmonizome dataset Tahoe Therapeutics Tahoe 100M Perturbation Atlas
Set type: drug perturbation
Association: gene-drug perturbation associations by differential expression of gene following drug perturbation
Measurement: gene expression by RNA-seq

Increased expression (100):
ASPH B2M EXT1 AKAP12 TMEM156 VEGFA DCBLD2 HSP90AA1 SFTPA2 HIPK2 HSP90B1 STC2 HIVEP2 NR3C1 POTEF ATP2B1 TPM3 PPP1R15A ANKRD28 EFNA5 NRP1 SVIL CRIM1 TXNRD1 ENO1
CD55 FTH1 NTN4 TBC1D8 PDLIM5 GPATCH2L HSP90AB1 LTBP1 CALM2 SAMD4A FNDC3B MAP1B PHLDA1 DOCK5 GALNT2 MBNL1 SMAD3 SEPTIN9 PITPNC1 PALLD RPL37A PDE4D RPS12 ALCAM APLP2
HERC4 TPM4 RPL37 EEF2 NPM1 TOP1 SIPA1L1 FAT1 GOLGA4 APP HSPA8 ATP2B4 RACK1 JMJD1C LRBA RASAL2 PRRC2C PLOD2 CAMK1D HSPD1 EGFR EREG RAB10 FOS SIK3
KLHL5 ZC3H11A MCL1 MYL6 FOSB LOC102724023 SH3KBP1 RPL31 AKAP13 DSTN MAPKAPK2 HNRNPA1 ITGB1 ATXN1 EIF4G1 SMYD3 NPAS2 HSPA9 EEF1G TOR1AIP2 LOXL2 EIF2AK2 FOXP1 RND3 LDHA

Decreased expression (100):
- FN1 (fibronectin 1)
- GAPDH (glyceraldehyde-3-phosphate dehydrogenase)
- HSPA5 (heat shock protein family A (Hsp70) member 5)
- RBPJ (recombination signal binding protein for immunoglobulin kappa J region)
- PTGS2 (prostaglandin-endoperoxide synthase 2)
- NDRG1 (N-myc downstream regulated 1)
- NRG1 (neuregulin 1)
- NAMPT (nicotinamide phosphoribosyltransferase)
- ERO1A (endoplasmic reticulum oxidoreductase 1 alpha)
- CADM1 (cell adhesion molecule 1)
- WSB1 (WD repeat and SOCS box containing 1)
- H1-0 (H1.0 linker histone)
- KDM5B (lysine demethylase 5B)
- HMGA2 (high mobility group AT-hook 2)
- AEBP2 (AE binding protein 2)
- GNAS (GNAS complex locus)
- TRIO (trio Rho guanine nucleotide exchange factor)
- FAM20C (FAM20C golgi associated secretory pathway kinase)
- OGA (O-GlcNAcase)
- ITGA1 (integrin subunit alpha 1)
- HNRNPH1 (heterogeneous nuclear ribonucleoprotein H1)
- LCORL (ligand dependent nuclear receptor corepressor like)
- MARCHF6 (membrane associated ring-CH-type finger 6)
- RICTOR (RPTOR independent companion of MTOR complex 2)
- SCD (stearoyl-CoA desaturase)
- APOLD1 (apolipoprotein L domain containing 1)
- AP3B1 (adaptor related protein complex 3 subunit beta 1)
- RAB1A (RAB1A, member RAS oncogene family)
- KDM3A (lysine demethylase 3A)
- TRA2A (transformer 2 alpha homolog)
- RBM39 (RNA binding motif protein 39)
- LY6E (lymphocyte antigen 6 family member E)
- POLR2A (RNA polymerase II subunit A)
- IRAK3 (interleukin 1 receptor associated kinase 3)
- ACTN4 (actinin alpha 4)
- NUCKS1 (nuclear casein kinase and cyclin dependent kinase substrate 1)
- SQSTM1 (sequestosome 1)
- SOX5 (SRY-box transcription factor 5)
- NPEPPS (aminopeptidase puromycin sensitive)
- LRRC23 (leucine rich repeat containing 23)
- AHNAK2 (AHNAK nucleoprotein 2)
- KCNMA1 (potassium calcium-activated channel subfamily M alpha 1)
- HELZ (helicase with zinc finger)
- SLC25A37 (solute carrier family 25 member 37)
- MAP4K4 (mitogen-activated protein kinase kinase kinase kinase 4)
- ZMYM2 (zinc finger MYM-type containing 2)
- SLC5A3 (solute carrier family 5 member 3)
- NCOA7 (nuclear receptor coactivator 7)
- HILPDA (hypoxia inducible lipid droplet associated)
- MARCKS (myristoylated alanine rich protein kinase C substrate)
- TENM4 (teneurin transmembrane protein 4)
- PIM3 (Pim-3 proto-oncogene, serine/threonine kinase)
- RRBP1 (ribosome binding protein 1)
- USP3 (ubiquitin specific peptidase 3)
- MIS18BP1 (MIS18 binding protein 1)
- TENT4A (terminal nucleotidyltransferase 4A)
- COLEC11 (collectin subfamily member 11)
- TAF1D (TATA-box binding protein associated factor, RNA polymerase I subunit D)
- INTS6 (integrator complex subunit 6)
- RHEB (Ras homolog, mTORC1 binding)
- EZH2 (enhancer of zeste 2 polycomb repressive complex 2 subunit)
- PTPRD (protein tyrosine phosphatase receptor type D)
- SPAG9 (sperm associated antigen 9)
- MRPS6 (mitochondrial ribosomal protein S6)
- TAS2R14 (taste 2 receptor member 14)
- ERO1B (endoplasmic reticulum oxidoreductase 1 beta)
- NKTR (natural killer cell triggering receptor)
- COL7A1 (collagen type VII alpha 1 chain)
- TRPC4AP (transient receptor potential cation channel subfamily C member 4 associated protein)
- ARHGEF10 (Rho guanine nucleotide exchange factor 10)
- RASSF8 (Ras association domain family member 8)
- PDPK1 (3-phosphoinositide dependent protein kinase 1)
- EPS8 (EGFR pathway substrate 8, signaling adaptor)
- CENPF (centromere protein F)
- MAP3K2 (mitogen-activated protein kinase kinase kinase 2)
- CERT1 (ceramide transporter 1)
- NABP1 (nucleic acid binding protein 1)
- IGFBP5 (insulin like growth factor binding protein 5)
- SFRP1 (secreted frizzled related protein 1)
- KDM3B (lysine demethylase 3B)
- KLHL24 (kelch like family member 24)
- RTN3 (reticulon 3)
- SEPTIN7 (septin 7)
- MORF4L2 (mortality factor 4 like 2)
- DENND4C (DENN domain containing 4C)
- GBE1 (1,4-alpha-glucan branching enzyme 1)
- ETV6 (ETS variant transcription factor 6)
- DIAPH3 (diaphanous related formin 3)
- GPCPD1 (glycerophosphocholine phosphodiesterase 1)
- GAS2L3 (growth arrest specific 2 like 3)
- UBE2I (ubiquitin conjugating enzyme E2 I)
- HBP1 (HMG-box transcription factor 1)
- CFAP20DC (CFAP20 domain containing)
- UGCG (UDP-glucose ceramide glucosyltransferase)
- GOLGA7B (golgin A7 family member B)
- TFRC (transferrin receptor)
- TFG (trafficking from ER to golgi regulator)
- DNAH5 (dynein axonemal heavy chain 5)
- ZC3HAV1 (zinc finger CCCH-type containing, antiviral 1)
- SLC25A36 (solute carrier family 25 member 36)

Gene set: Temuterkib_SW 900
Temuterkib perturbation in SW 900 cell line (Tahoe Therapeutics)
